# CRCGN011_HEPG2_24H:G17

Organism: Homo sapiens
Source: Harmonizome dataset Carcinogenome Chemical Perturbation Carcinogenicity Signatures
Set type: small molecule perturbation
Association: gene-small molecule perturbation associations by differential expression of gene following small molecule perturbation
Measurement: gene expression by L1000 assay

withaferin-a 1.25 um perturbation at 24 h in HEPG2 (Carcinogenome)

Increased expression (164):
LCN2 ABHD4 HMOX1 TXNRD1 MCOLN1 FOSL1 CNPY3 CBR1 TIMP2 SQSTM1 RPL39L KLHL21 BZW2 HERC6 MLLT11 KEAP1 HSPA1A CCL2 MVP ALAS1 PPARG UGDH ZW10 EPHB2 MICALL1
TEX10 TATDN2 VAT1 ABCB6 MAPKAPK5 RNASE7 TERF2IP GCLM RPS6KA1 DNAJB2 RBKS H2BC12 COG4 PHKA1 GTF2E2 STX3 BIRC2 C5 EEIG1 CHEK1 EZH2 FOXO4 MAFG CTNNAL1 YTHDF1
P4HA2 TBC1D2 CCDC92 INPP1 GSR TSKU NQO1 DYNLT3 RNMT AARS1 GADD45A SLC7A11 TOM1 TRAM2 PTK7 RAB21 AATF BAG2 KCTD5 CTSL PPM1D ALDH3A1 CHMP1A ZNF532 SLC61A1
PIR PDPN EPHB3 LSM6 MAD2L1BP MRPL37 MFSD1 HSPA4L SKIC2 COL17A1 SLC25A14 MPZL1 RPP38 CLN3 TMEM50A ATG9A RETN MED27 TRIM16 SMG6 MMP3 ELL2 SYNRG UIMC1 NPC1
SLC1A5 RNF19B SLC3A2 MNT STXBP1 TARS1 LSR ATP6V0E1 RAI14 PSMD2 SAFB CSTF2 SBNO1 CLN6 RFWD3 ZDHHC18 DDX52 CYP4F11 PIAS4 SERPINB8 VAC14 SLC12A2 SDF2 ALG3 PRSS22
BCCIP ABTB2 DNM1L AURKA AARSD1 CDC45 REEP5 LAMB3 DFFA FBXO7 REX1BD PRKAA1 CMTR1 SIRT2 GPN2 IST1 BAG3 TIPIN GHR FAM53C NUAK2 ATP6V1D DOLK GCNT3 SAC3D1
SLC36A1 EDC4 CENPN NKIRAS2 MSANTD2 SLC4A1AP RALB EHD4 SPC25 CRADD PUS7L TMCO1 SERPINB6 GAREM1

Decreased expression (162):
HSD17B11, PCCB, GNAS, B4GAT1, POLR2I, IARS2, LDHD, CCDC86, ISOC1, CCNB1, STUB1, PECR, CASP7, CHMP4B, FDFT1, FIS1, COG2, ACAA1, HMGCR, S100A4, DNAJA3, INTS3, EIF5, TIMM9, SLC5A6,
PGM1, EXT1, TRAP1, OXA1L, HMGCS1, FGFR4, C2CD5, GLRX5, NRIP1, UBA2, TOP2A, TSPAN4, DCK, TMED10, ITGB1BP1, PAFAH1B3, NME4, ARPC1A, PSME1, TCEAL4, AGL, PLCB3, GET1, ITIH3, HERPUD1,
HEATR1, STMN1, CCNB2, ARL6IP4, CAPNS1, RFC2, GAMT, HMGA2, ALDH7A1, FXYD1, RERGL, OXR1, PPFIA4, VDAC1, PARP2, PNKP, TM7SF2, MRPS27, ERBB2, CYP21A2, HLF, AGPAT3, TRMT5, RRP12, CDK4,
HNMT, YME1L1, ARMCX2, SEMA6A, CASQ2, RAP1A, ERBB3, ZNHIT1, RNF167, RPH3A, N4BP2L1, TAGLN2, ADD3, FGF4, E2F5, VTI1B, LUM, NCKIPSD, SDR39U1, HSPB7, SPARC, ASGR1, LOC128966570, KLHDC2, TUBB4A,
ASGR2, COL3A1, TSEN2, LRRC17, POLR3K, CCN3, RPL36AL, NAA15, SNRNP25, C4A, DUSP6, MYH10, NPY1R, PCMTD2, CCNG1, TMPRSS5, MTERF3, SLC28A1, PCP4, FHIT, KIAA1549L, GPR22, MYO3A, NFKBIA, SNCG,
CCS, BHLHE40, CRELD1, SUCLG2, RABL6, TRIM13, SRSF7, SYN1, OR7A5, BNIP3L, SECTM1, SV2B, SIPA1L1, RGS4, RGS5, TSPAN6, PDHB, GTF3A, GSTCD, ATRNL1, NNT, EVL, MAPK10, DENND2D, PRAF2,
NHLRC2, NSA2, MYLK3, SORL1, TFB1M, DECR2, PLP1, DCAF13, PCYOX1, SERPINF2, GUSB, RASL10A
